STK39 knockdown 96h HEPG2
Homo sapiens, Enrichr library L1000 Kinase and GPCR Perturbations

Set type: genes differentially expressed after knockdown, knockout, mutation or overexpression of the named gene
Resource: https://clue.io/

Up-regulated or higher (300):
ABCC10, ABCD1, ABCF2, ABHD8, ACKR2, ACRV1, ACSBG2, ACTL7B, ADAM20, ADAM3A, ADAMTS20, ADCY9, ADGRB1, ALX3, ANGEL2, AP3B1, APOBEC2, AQP2, ARHGAP35, ASIP, ASMTL-AS1, ATP8B2, AVPR1A, AVPR1B, AVPR2,
BBS7, BEND5, BICDL1, BMPR2, C17orf75, C19orf73, CACNA1S, CACNB1, CASQ1, CATSPERG, CAV3, CBX2, CC2D1A, CCAR2, CCDC40, CDK20, CDK5R1, CEMP1, CFAP46, CHAC1, CHRNA4, CHRNB4, CHRNG, CPLANE1, CRKL,
CST8, CTAGE11P, CUL1, CXCR6, CYLC2, CYP11A1, DDX4, DHX34, DHX57, DNAAF8, DNAJC4, DOT1L, DPF3, DRD3, DRICH1, DTNB, DUSP26, DUX4L8, DYRK1B, E4F1, EDN2, EEF1AKMT2, EFR3B, ELL, EPM2A,
ERC2-IT1, ERN1, ESPN, ETAA1, EXD2, FAM149B1, FAM224A, FBP2, FBXL18, FGF6, FLT3LG, FRS3, GATC, GBX1, GDF5, GEMIN8, GFOD3P, GHRHR, GJA3, GNA15, GNB3, GNB5, GPALPP1, GPR173, GPR32,
GPR75, GSG1, GUCY1A2, H1-1, H2AP, H4C7, HCG4, HCG9, HCN4, HLCS, HRC, HRH2, HS3ST1, HS6ST1, HTR7, ID2B, IDH1, IDUA, IFNA6, IFT140, IFT38, IFT54, IGSF9B, INTS14, INTS3,
IRGC, JPH2, KCNA6, KCNK13, KCNK15, KDM4D, KDM8, KLHL22, KLHL35, KLK15, KLRC4, KMT2D, KRT23, LATS1, LDHAL6B, LINC00837, LMO1, LMTK2, LOC100130741, LRIT1, LZTS1, MAGEB4, MAU2, MBL1P, MC2R,
MCF2, MED31, MPV17, MSI1, MUS81, MYBPC3, MYH6, MYL3, MYLK3, MYO15A, MYOM1, NBR2, NDOR1, NDUFAF7, NEUROG3, NGB, NOP14-AS1, NOVA2, NPHP4, NPY6RP, NTF3, NTN3, NUP42, OMP, OPRL1,
OR1F2P, OR2F1, OR2H1, OSBPL7, OTUD7B, P2RX6, PCDHA3, PCDHA5, PCDHB17P, PDE11A, PDE3A, PDE7B, PDGFB, PDX1, PHKG1, PHKG2, PIK3R4, PIWIL2, PKD2L1, PKNOX1, PLCH2, PLSCR2, POLRMT, POM121L2, POU2F2,
PRDM16, PRKCG, PRKD1, PRM1, PRM2, PRPS1L1, PRY, PSMD5, PTGER1, QSER1, R3HDM1, RBM48, RBMXL2, RFX1, RGS12, RNF32, RPGRIP1, RPL7A, RPLP1, RPS14, RPS28, RRH, RYR3, SCAND2P, SEMA3D,
SETDB1, SIRT6, SIX5, SLC12A3, SLC25A31, SLC25A42, SLC26A1, SLC34A1, SNAPC4, SOCS7, SPATA1, SPIDR, SSTR1, ST7L, ST8SIA2, STX6, SUPT7L, TAAR5, TAF6L, TAF7L, TBX6, TBXT, TEDC2, TEX12, TEX13A,
TMEM238L, TMOD2, TNNI3K, TNNT3, TNP2, TOM1L2, TRAF3IP2, TRAP1, TRBV10-2, TREH, TSPY1, TSSK1B, TTTY14, TUBA8, TUBGCP2, TUBGCP5, TUT1, TUT4, TXLNG, UBQLN3, UCP3, ULK4, UPK2, URB1, VHL,
VPS45, VRK3, WHRN, WNT7A, WRNIP1, XRCC3, ZBTB6, ZBTB7A, ZC3H14, ZCCHC4, ZCWPW1, ZFHX2, ZFR2, ZIM2, ZNF132, ZNF174, ZNF322P1, ZNF550, ZNF589, ZNF614, ZNF668, ZNF79, ZNF839, ZPR1P1, ZSCAN32

Down-regulated or lower (300):
AAAS, ABCD4, ACAA2, ACAP2, ACSM1, ACTG1, ACTR1A, ADAP1, ADGRD2, AGO1, AGTPBP1, AIP, ANP32A, AOC4P, AP5S1, APBA1, APBB1, APC2, APEX1, ARAP1, ARFGAP1, ARK2N, ARMC7, ARRB1, ASL,
ASXL1, ATG14, ATP11A, ATP6V1D, ATP9A, ATXN2L, ATXN3, BCL7C, BEST1, BMP3, BRD7P3, BUB1, BUB3, C13ORF41, CALCB, CCDC134, CCDC85B, CCDC9, CCT5, CD22, CDC40, CDK5RAP1, CDKN2B, CDKN2D, CDX2,
CELF3, CENPB, CFL1, CFTR, CHD7, CHST8, CLDN6, CLN6, CLTA, CNOT9, CNPY4, COL6A2, COX4I1, CPLX2, CRYBB2P1, CRYGB, CSF2, CTC1, CTF1, CUL2, CYP1A2, DENND6B, DIO3, DLG4, DNAJC8,
DOK4, DPF1, DPYSL2, DRG1, DUS2, E2F1, ECE1, ECE2, EEF1A1, EFCAB11, EIF2B5, EIF2S2, ELK4, ENOPH1, ENTPD2, EPHB2, ERGIC3, EXOC6B, EXTL1, FAM110D, FAM204A, FBXL15, FGF16, FNTA, FOXC2,
FOXL1, GDAP1L1, GDI2, GFRA3, GIPR, GLI3, GLRA1, GLRX3, GMEB2, GMFB, GP6, GPATCH3, GPATCH4, GPR107, GPR31, GPSM3, GTF2F2, GUCA1B, H2BC13, HAND2, HAUS5, HLA-DRB1, HMGXB3, HMX1, HNRNPA1,
HNRNPUL2, HOXB3, HOXB9, HOXD9, HPS4, HSBP1, HTR1D, HTR6, HYOU1, ICMT, IFNA10, IFNA21, IFNW1, IFT25, IGH, IL11, IP6K1, IQCC, JAK3, KATNB1, KCNC2, KCNK7, KDM4C, KIF24, KLHL18,
KLHL25, KLHL36, KRT37, KSR1, LCAT, LFNG, LGALS1, LILRA1, LINC02249, LINC03124, LMTK1, LOC100127972, LOC100131532, LOC440434, LOC79999, LTB4R2, LTK, MAGEA10, MAP2K7, MAPK14, MATR3, MBD2, MED8, MGAT5, MKNK1,
MLLT10, MOGAT2, MON1B, MTF2, MTHFR, MTMR14, MTNR1B, MUTYH, MYOG, NAPG, NDUFA13, NDUFAF5, NIN, NKIRAS2, NKTR, NOCT, NOL9, NOP56, NPFFR1, NUDC, NUDT7, OAZ3, OGA, OPRD1, OR11A1,
OTUB2, P3H1, P3H4, PAFAH1B2, PAK2, PAX9, PCDHA2, PCIF1, PCSK6, PDE8A, PDZD8, PFDN4, PFN1, PLAC1, PLD1, POLG, POU6F1, PPCDC, PPCS, PPIA, PPP2R5A, PSD, PSMB1, PTAFR, PTEN,
PTPRS, R3HCC1, RAB22A, RALY, RAN, RBBP4, RBFA, RBM4, RBM7, RBP3, RCE1, RGR, RIN1, RNF121, RNF122, ROCK1, RPL11, RPL18, RPS13, RPS27, RPS3A, RPS6, RPS6KB2, RRP7A, RSU1,
RTCB, RTEL1, SBNO1, SDHB, SELENOF, SFRP5, SGPL1, SLC35C1, SLC38A12, SLC49A3, SLC9A5, SMAD2, SMG5, SP3, SQSTM1, SRRD, SS18L2, STIM1, STRN3, SULT4A1, SUMO2, TARDBP, TBL1Y, TCF15, TFIP11,
THOC5, TLE6, TMED1, TNR, TOE1, TOMM70, TP53AIP1, TPM1, TRBC2, TRIM17, TRPV5, TUBA1B, TXNL4A, UBE3C, UBR4, UNC45A, UPF2, VAPA, VPS26A, VPS33B, WNT8B, WSB1, WSCD2, YIF1B, ZBTB5
